Gene set: LJP006 MCF7 24H-withaferin-a-10
Species: Homo sapiens
Database: Enrichr library LINCS L1000 Chem Pert
Set type: genes differentially expressed after treatment with a drug or compound
Resource: https://clue.io/

Up-regulated or higher (149):
NT5E FHL2 CD55 PPP1R15A EGR2 MT1F ASNS CDKN1C TUBB2A ARG2 RRAGD NPC1 UPP1 NELL2 SCD ADGRE5 EMP3 DUSP10 ANKRD10 MAP1LC3B AMIGO2 SLC1A4 JUNB FOSL1 MT1HL1
CTNNAL1 MSMO1 NR4A3 EGR4 P2RY14 RAMP1 PLAU CHAC1 RND3 FOS KCTD5 BAG3 PERP SLC39A4 FTH1 AXL NDRG1 MICB PENK ATG101 DNAJB1 NR4A1 HSPA6 JUN ARC
IER2 DUSP2 PEA15 DNAJC12 DNAJB4 ANKRD12 HLA-DQB1 RGS2 GADD45A HERPUD1 MIR22HG HSPA1A TNFRSF12A MAD1L1 IFRD1 DLX2 JMJD6 RELB PHLDA2 DUSP1 ME1 EBP BHLHE40 BTG2 INSIG1
SCG5 FOSB IER5 MSX1 CRISPLD2 TSPAN8 CKB R3HDM4 SLC20A1 MICAL2 ID2 PLAUR TSPYL2 CKS2 LPIN2 EGR1 TUFT1 HMOX1 EGR3 TPD52L2 GABARAPL1 HBEGF NIBAN1 KLF4 GADD45B
SERPINE1 STX1A S100P DNAJB2 CCN1 TSC22D3 ABHD3 TESC GUK1 DDIT3 ATF3 TIMP3 MT1X CYTH1 MT1G LDLR DCN HSPH1 KLF10 EPHA2 ZFP36 CDKN1A RNMT IL1R2 MLLT11
SAT1 RASA4 SERPING1 KLF2 GEM PXDC1 HMGCS1 NR4A2 P4HA2 CCN2 ALDH1A3 NFAT5 DUSP5 ADM MAFF CSRP2 TGFBI DNAJB9 DDIT4 TGFA RIOK3 EZR YPEL5 PDE2A

Down-regulated or lower (84):
- SEMA3F (semaphorin 3F)
- BHLHE41 (basic helix-loop-helix family member e41)
- SERBP1 (SERPINE1 mRNA binding protein 1)
- XBP1 (X-box binding protein 1)
- RRS1 (regulator of ribosome synthesis 1)
- KLHL9 (kelch like family member 9)
- B3GNT1
- TNFSF10 (TNF superfamily member 10)
- PBX1 (PBX homeobox 1)
- TFF1 (trefoil factor 1)
- NOL11 (nucleolar protein 11)
- TGFBR3 (transforming growth factor beta receptor 3)
- LOX (lysyl oxidase)
- NRIP1 (nuclear receptor interacting protein 1)
- SMAD1 (SMAD family member 1)
- CCNA2 (cyclin A2)
- ABCE1 (ATP binding cassette subfamily E member 1)
- ADAMTS5 (ADAM metallopeptidase with thrombospondin type 1 motif 5)
- SKP2 (S-phase kinase associated protein 2)
- IPO5 (importin 5)
- GREB1 (growth regulating estrogen receptor binding 1)
- PCNA (proliferating cell nuclear antigen)
- MYO5C (myosin VC)
- NFIB (nuclear factor I B)
- TCFL5 (transcription factor like 5)
- RFC3 (replication factor C subunit 3)
- CXADR (CXADR cell adhesion molecule)
- ZBED5 (zinc finger BED-type containing 5)
- PEG10 (paternally expressed 10)
- PXDN (peroxidasin)
- DLGAP5 (DLG associated protein 5)
- PDGFD (platelet derived growth factor D)
- PNMA8A (PNMA family member 8A)
- MACF1 (microtubule actin crosslinking factor 1)
- TNS3 (tensin 3)
- ADD3 (adducin 3)
- NETO2 (neuropilin and tolloid like 2)
- MGP (matrix Gla protein)
- LRIG1 (leucine rich repeats and immunoglobulin like domains 1)
- ERLIN1 (ER lipid raft associated 1)
- ARHGDIB (Rho GDP dissociation inhibitor beta)
- LRRC17 (leucine rich repeat containing 17)
- UMPS (uridine monophosphate synthetase)
- CELSR2 (cadherin EGF LAG seven-pass G-type receptor 2)
- MARCKS (myristoylated alanine rich protein kinase C substrate)
- GATA3 (GATA binding protein 3)
- KIF20A (kinesin family member 20A)
- ESR1 (estrogen receptor 1)
- RGS5 (regulator of G protein signaling 5)
- TBC1D9 (TBC1 domain family member 9)
- NUP85 (nucleoporin 85)
- SEPHS1 (selenophosphate synthetase 1)
- EGFL6 (EGF like domain multiple 6)
- KAZN (kazrin, periplakin interacting protein)
- ABCD3 (ATP binding cassette subfamily D member 3)
- KANK1 (KN motif and ankyrin repeat domains 1)
- CENPA (centromere protein A)
- G3BP1 (G3BP stress granule assembly factor 1)
- VTCN1 (V-set domain containing T cell activation inhibitor 1)
- PTX3 (pentraxin 3)
- S100A9 (S100 calcium binding protein A9)
- PDE4B (phosphodiesterase 4B)
- PRSS23 (serine protease 23)
- CILP (cartilage intermediate layer protein)
- TACSTD2 (tumor associated calcium signal transducer 2)
- OLFM4 (olfactomedin 4)
- YWHAE (tyrosine 3-monooxygenase/tryptophan 5-monooxygenase activation protein epsilon)
- SYPL1 (synaptophysin like 1)
- DENND2D (DENN domain containing 2D)
- IARS2 (isoleucyl-tRNA synthetase 2, mitochondrial)
- NOP56 (NOP56 ribonucleoprotein)
- RPP38 (ribonuclease P/MRP subunit p38)
- DCPH1 (damage control phosphatase 1)
- LXN (latexin)
- TOP2A (DNA topoisomerase II alpha)
- NHERF1 (NHERF family PDZ scaffold protein 1)
- CTBP2 (C-terminal binding protein 2)
- RIOX1 (ribosomal oxygenase 1)
- FABP4 (fatty acid binding protein 4)
- IGF1R (insulin like growth factor 1 receptor)
- SOX4 (SRY-box transcription factor 4)
- GINS1 (GINS complex subunit 1)
- CA12 (carbonic anhydrase 12)
- GABRP (gamma-aminobutyric acid type A receptor subunit pi)
